Gene set: MGS54 Murine extraocular v gastroc and soleus PMID 11572940
Species: Mus musculus
Database: Enrichr library SysMyo Muscle Gene Sets
Study: PMID:11572940
Set type: genes differentially expressed in disease samples or models against controls
Resource: http://sys-myo.rhcloud.com/

Up-regulated or higher (23):
Acta2 Cd47 Chrna1 Dhrs7 Dstn Gas1 Gja1 Gng11 Igfbp6 Islr Kcnma1 Lgmn Mfap5 Mgp Myh11 Myl6b Nrp1 Peg3 Pitx2 Postn Pmp22 Scd2 Sptssa
